Organism: Homo sapiens
Source: Harmonizome dataset Tahoe Therapeutics Tahoe 100M Perturbation Atlas
Set type: drug perturbation
Association: gene-drug perturbation associations by differential expression of gene following drug perturbation
Measurement: gene expression by RNA-seq

Increased expression (100):
HSP90B1, HSP90AB1, VIM, GBE1, EIF1, RPL19, IGFBP3, SND1, CANX, FTH1, RPL11, RPL35A, JMJD1C, NKD1, B2M, ERO1A, ATP13A3, ITGB1, PTMA, FNDC3B, HSP90AA1, IGF2BP2, KMT2E, NDRG1, RPS6,
ZMYM2, FTL, DSCAM, ERRFI1, DCBLD2, NR6A1, PABPC1, LDHA, MCL1, TPT1, LUC7L3, EXT1, TPM4, SLC12A2, HSPA5, TMSB10, TANC2, ELL2, TCF7L2, NF1, MYO1E, MACC1, RUNX1, SIPA1L3, SPAG9,
PRKCA, RNF145, HUWE1, NCOR1, LRBA, TXNRD1, SLC38A1, MT2A, RPLP2, DLG1, SNTB1, BTAF1, PRRC2B, NEDD4L, EEF2, MACF1, OLA1, MKLN1, RBM39, SMAD3, RPS12, GLS2, HNRNPC, HNRNPA2B1, MAP3K2,
CTNNA1, ZMYND8, RPL37A, AKAP13, TTC17, RPL31, RPS8, LMAN1, RIOK3, TRIO, TXNIP, PGK1, CTNND1, VCL, NAMPT, CTNNB1, LMO7, FMN1, SLC25A36, PRRC2C, ERC2, PPP2R2A, ZBTB20, GAPDH, ELOF1

Decreased expression (90):
CD55, PHLDB2, PSD3, PDE10A, FN1, ALCAM, ROBO2, SMYD3, DOCK4, MYCBP2, POLR2A, ITCH, NUP58, FLNB, ARID1B, FNDC3A, TBC1D5, TBC1D8, ADAM10, IQGAP1, RTN4, UBC, RLF, TIMP3, PTK2,
MYO6, ANXA2, PKM, NIPBL, CRIM1, CNOT4, EIF2AK2, IMMP2L, RNASE1, ACTN4, ZNF292, MED13L, GPHN, MAP4, ROBO1, SLC2A3, DST, GPRC5A, ASPH, ZFAND3, KDM3A, AGAP1, GPC6, RPS3, RNF213,
WAC, RBPJ, TMTC2, ARHGEF12, HNRNPH1, ZSWIM6, GSK3B, CCNI, MAML2, COG5, ADAM9, SETD5, TAX1BP1, RICTOR, KLF6, MYH9, RPS27A, TPI1, EFNA5, RPL23, ACTG1, UBR5, ENO1, MARCHF6, NAP1L1,
PARD3, RAB7A, KMT2C, SEMA3A, BIRC6, SRPK2, PDE4D, ROCK1, HOOK2, TRA2A, PDPK1, NBAS, GOLGA4, RBM25, NPM1

Gene list: Lucanthone_NCI-H596
Lucanthone perturbation in NCI-H596 cell line (Tahoe Therapeutics)
